Organism: Homo sapiens
Source: Harmonizome dataset LINCS L1000 CMAP CRISPR Knockout Consensus Signatures
Set type: gene perturbation
Association: gene-gene associations by differential expression of gene A following perturbation of gene B
Measurement: gene expression by L1000 assay

Increased expression (250):
CXCL9, AKR7A2, LYZ, CD40, ADAMDEC1, CXCL13, AKR7A3, TMEM158, COL4A5, SLC6A8, PCP4, JCHAIN, DACH1, SLC38A1, RAD23B, ID1, NELL2, PLN, MEIS2, TMEM106C, PRKACB, FGL2, ROBO1, FOXF1, CLGN,
BEX3, IL7R, PRDX2, NVL, PCSK1, TCEAL9, GPNMB, SDC2, ARG2, NXN, CPE, IL13RA2, CREB1, C1QA, PPP3CB, IMPA2, ASNS, BSG, CCNB2, HPCAL1, REG1A, DEGS1, ZDHHC6, MOXD1, CTNND1,
TARP, MMP9, ACP5, CDC42EP3, PRKAR2B, ECHDC2, SELENBP1, NBL1, DEK, INPP5A, TOX3, PACSIN2, PHACTR2, CDS1, KLHDC3, ALDH3A2, KIF20A, TRMT5, COL4A6, ANO10, PDLIM3, NMU, TMEM14B, INSIG1, AURKA,
PDLIM7, REG1B, AURKB, PLA2G2A, HMGN2, FRZB, CPVL, CHKB, DNAJC12, FAM13A, CEP15, LGALS2, TGFB1, CLEC7A, LUM, CD2, RXRA, SAMSN1, CXCL10, DUT, CD46, KIF18B, GARS1, CXCL11, GZMA,
CHI3L1, LTB, TENT4A, FAM114A1, MAN1A2, IDH2, CALD1, LBR, MAD2L1, RNASE6, OLFM4, PRUNE2, INSM1, DAP, RGS1, DGKZ, PGAM1, GUCY1A1, REG3A, NCAM1, DEFA5, CAPZB, ACP3, ODC1, PIEZO1,
DLGAP5, PDE4D, CAMK2N1, PSRC1, SEMA4C, KLHL23, CTSC, PLD3, EIF2AK2, ZNF331, DPYD, OIP5, SPTSSA, ACTN1, CCNA2, HNMT, GBP1, PAFAH1B1, P3H2, CLCA1, SUCLG2, SOCS2, VKORC1, G6PD, TCF21,
SORT1, YME1L1, SLC2A4RG, RPA3, CERK, NPTX2, PCGF2, TBC1D9, GZMK, EPHX2, TCEAL2, A2M, PDZRN3, CCNB1, RACGAP1, LPAR6, RRM2, KLRB1, NDC80, TMSB15A, PRUNE1, IDO1, SCARB2, CROCCP2, DES,
SLC35E2B, RAPSN, COQ2, PLA2G4A, GNAS, ERI2, G3BP2, RAP1A, PEG10, KCNK3, MMP12, PER3, SEC23A, CCL11, CEP68, GINS1, ACTL6A, HLA-DPA1, CLEC10A, CDC45, AIMP1, PRSS8, NOX4, TFAP2A, WFDC1,
NR2F1, DMXL2, MSMO1, NUSAP1, CCR5, KIF11, CHMP3, ACAT2, NT5DC2, UBL3, HSD11B2, GREM1, CITED2, DSTN, KCNMA1, NCKAP1, SH3BGRL, CWH43, FZD6, ABHD17A, RANBP1, SNX7, RNF144A, SPON2, CREBL2,
SDF4, BIRC5, SCG5, CCL5, SHTN1, HCRT, XIC, RARRES2, CCR2, USP13, DEFA6, MS4A6A, HMGN4, CA9, CPB1, PCSK6, MDFIC, ELOVL6, CD8A, FASN, MAPK1, TIA1, KCNS3, FPR3, PTPRC

Decreased expression (250):
KRT14, SCGB2A1, SLPI, SCGB2A2, IFI6, IFI27, SCGB1D2, GABRP, PLAAT3, APOD, PUF60, HSPA1A, CNOT4, NT5E, CXCL8, CASP2, MX1, MSX1, KRT5, EIF1AY, SRPX, TRIM22, CRYAB, KRT15, C3,
KLK10, ANXA1, MT1X, AREG, EFHD1, STC2, FABP5, IFIT3, IFIT1, SWAP70, PROM1, OXTR, FABP4, IFI44L, AQP1, NRN1, PMP2, OAS2, CRIP1, DDX21, GLDC, RBM34, KRT17, UGT2B28, EEF1D,
FGB, HERC6, DOK5, EMP1, GSTP1, SPRR3, SPTBN1, OAS3, SERPINB2, MALL, CX3CR1, IRF7, KLK11, PITX3, LTF, S100A7, MYBPC1, GPRC5A, KRT23, BHLHE41, PMAIP1, ARMCX3, ISG15, MYO1C, ATG3,
ABCA8, ASRGL1, VTCN1, SFRP4, RPS4Y1, SPRR2B, LAMC2, ISG20, TM4SF1, CDKN1A, SERPINE2, CXCL2, PTHLH, GLA, RAB11FIP1, HMOX1, TIMP4, GAB2, SAT1, TNFRSF10B, SCD5, AGT, JPT1, GARRE1, THBS2,
IGFBP6, NOLC1, TSPAN3, FOXD1, TRIM29, GPX7, CA12, CAPN3, S100A11, SP100, EBNA1BP2, EGR1, KRT6A, PIP, BAMBI, KRT6B, APOL2, DDX3Y, MICB, PLIN3, EYA2, S100A9, IER5, PFKFB3, RGS4,
KDM5D, NPIPB3, HSPH1, ARHGEF2, CXCL5, OASL, TAC1, TACSTD2, OPHN1, EIF2S3, FGF1, PI3, IGF2BP2, IPO13, MBD2, SOX17, FHL2, PRRG1, OSTF1, COL5A2, ANXA2P2, CLDN10, UPK1B, IGF1R, MRPL18,
RCAN1, NAMPT, CHEK2, SYBU, HLA-B, MAPT, RGCC, CLU, IGLL1, BBOX1, BIN1, KDM5A, VCAN, RUNX1, ITPRID2, VSNL1, SPRR1B, MAFB, CTR9, MAP1A, ANO1, COBL, PSMB8, LTBP2, IFI16,
ITGB4, MKNK2, HEATR1, HNRNPL, HSP90AA1, PLSCR1, MT1HL1, TRIP6, DNAJB4, CNDP2, NFKBIA, FAM222B, KLK6, SYNE3, RAPGEF2, PLAAT4, EIF5A, TCTN2, DTX4, BAALC, LGALS3BP, MFAP3L, VPREB1, ATP1A2, MT1H,
ADAM10, FXYD5, TGFBR3, OAS1, S100A10, PELI1, SLC2A3, G0S2, DNAJC2, KBTBD11, CDH2, ZBED2, POLR3G, TTYH1, NRCAM, F2RL1, CEACAM1, TNFAIP6, NTRK2, ADM, PODXL, SLC1A3, MAP4K4, ACTA2, SYNGR3,
ZBTB16, ZMAT3, SERPINB5, GAPDH, HERC5, LCP1, GPM6B, SRPX2, FAM107A, GADD45B, AQP4, INHBB, GAS7, EIF3F, UBE2L6, ELF3, EIF5B, CFD, ETNPPL, CLTB, PLLP, HBB, KIAA0040, RTP4, ASPA

Gene list: SEL1L3
sel-1 suppressor of lin-12-like 3 (C. elegans).  (NCBI Entrez Gene Database, 23231)
Link: https://ncbi.nlm.nih.gov/gene/23231
